Gene set: MCF7_NVP-BSK805 2HCl_1µM_24h
Species: Homo sapiens
Database: Harmonizome dataset Sci-Plex Drug Perturbation Signatures
Description: NVP-BSK805 2HCl 1µM perturbation in MCF7 cell line at 24h timepoint (Sci-Plex)
Set type: drug perturbation
Association: gene-drug perturbation associations by differential expression of gene following drug perturbation
Measurement: gene expression by RNA-seq

Increased expression (500):
VMP1 SCD DSPP SLC39A6 RPL37A CALR CSDE1 RPS3 H3-3B ZNF217 RPL15 CTSD TPM4 TRIM37 RPL30 PARD6B RPS17 MRPL13 RPL13A GAPDH RPLP0 SDK1 PLEC ARTN PTPRK
TFF1 SPTSSB SYNE2 CLDN3 TBC1D9 COX8A PMEPA1 TXNIP LDLR MLPH YWHAZ MYL6 RPL18 PABPC1 RPLP1 KDM5B MDM2 HDGF CELSR2 RDX TRPS1 RPS8 PDS5A RPS2 CXXC5
DTNA FLNB CLTC BSG PPM1D RPS9 LONRF2 DSCAM S100A11 LOC112694756 GLCCI1 DHCR7 SLC38A1 ACTN4 RPS12 PPDPF THBS1 RPL37 MACC1 MAPKAP1 IER3 PTMA ZMYND8 HERC1 MYH9
NFIB TMED10 SQLE DNAJC5 HELZ RERE UBR4 CSNK1A1 RSL1D1 B4GALT1 EEF1A1 RABL6 PRRC2B HSPB1 EMCN RPS6 SSR4 ATP5F1E PEDS1 PTPRF CST3 SBNO1 CEMIP2 IQGAP1 HIF1A
PCED1B DAAM1 RYBP ATP9A ITM2B CUEDC1 NRP1 ULK1 RPS4X AHNAK PFN1 RPS21 RPL12 SGCG RACK1 SHTN1 HSF1 BTBD1 CDPF1 ERBB4 FBP1 ABCA12 IGFBP5 CCDC170 FXYD3
SMG1 SMURF1 SMARCC1 BRI3BP ATAD2 RNF115 FTH1 CCND1 VAV3 SPPL2A ITGB1 GNAS MRPS34 RPS7 CALM1 BCKDHB DDX24 MYO9A NEDD9 RSL24D1 APBB2 ERBB3 FOXA1 HACD3 P4HB
BCAS2 RPL32 RPL8 NFE2L2 KIF1B SPTBN1 SRSF4 DLG5 SYNGR2 RPS5 UBE4A ENSA THRAP3 NAV2 TBC1D22A RREB1 PRR11 RPL9 MYADM SYT1 CHURC1 SOX13 TRAM2 ECPAS ACTG1
DCAF7 PSPC1 EPHA6 HDGFL3 LRP10 GOLGB1 RAB10 AP1G1 RPL6 TMSB10 SPNS1 ACBD3 SNX27 RPL21 PRRC2C LOC102724023 ARPC2 PRPF38B VGLL4 QRICH1 CLSTN1 TMX1 RPL7A FERMT2 RPL10A
XRCC5 TAF2 FTL PUM1 GPAA1 RPSA BMP7 UBA52 LITAF STK39 NEBL DSTN NRIP1 NECTIN1 MUSK PER2 RAD23B RYK URI1 ERRFI1 BMPR1B PARK7 TUBB NHP2 PTTG1IP
PPM1H ADNP HNRNPAB ZNF804B CLIP1 MACROD2 PAXBP1 GMEB1 MBTPS1 ATP11B VCP SLCO3A1 ARB2A GART LSM4 UQCRH SLC12A2 VCL KPNA4 APOD TXN2 SEPTIN9 ERC2 CD47 CD9
KDELR1 ZRANB3 GSK3B CLIC4 NCOA6 DCAF4 RFX2 CENPB RPL14 TACC1 TUBA1B RPL23A SINHCAF ATOSA IGF2R PLCB4 MAPKAPK2 MIPEP ATP8B1 TEAD1 FLOT2 CEP290 DOCK8 INSIG1 ACSL3
SLC7A2 CAPZA2 NAALADL2 CALM2 CHD6 SLC2A4RG COL18A1 NOTCH3 BCLAF1 UBXN4 MAPK9 RPL36A HNRNPA2B1 MTSS1 TOR1AIP2 TMBIM6 CD81 ETFA SLC35E3 SETD2 SLC25A25 PKN2 ITSN2 JAK1 LPP
RPL18A CYBC1 ANAPC5 GNB1 SLC44A1 FAM120A IDH2 MBOAT7 RNF43 NQO1 FMR1 OSBPL1A SLC5A6 GOLGA4 CORO1B TAOK1 MKI67 DUSP16 ARSD COX6A1 LIMD1 GOLPH3 ADAMTS17 ETF1 TRIP12
PHACTR2 NPY1R SIVA1 H1-10 ATRNL1 MCM4 BRCA2 PGR KIDINS220 NCKAP5 CD55 VPS13D NT5DC3 HLTF SELENOI EGR1 TRIR RNF111 TLK1 COL4A5 EAPP EIF2AK3 SET AARS1 CENPC
VPS72 NONO ESYT1 CYP1B1 PDIA4 CAMSAP2 AMIGO2 IREB2 SMARCD2 BLVRB HSP90AB1 HS2ST1 NAP1L1 TPT1 FN1 FOXJ3 TAGLN2 ZNF518A LAMP2 DDAH1 NDUFAF6 SELENOS CENPO AP2A2 PPM1B
TPM3 FAM234A PSMB4 MAGI3 SDC1 SREBF1 FOXO3 VASP PRLR HPRT1 RPS10 EP300 OSBPL8 KLHL28 OGA SERF2 IMPDH1 SUMF2 MYL12B TXNDC12 SLC6A4 OS9 MGRN1 PSMD6 YY1
SSR3 GNAI2 APP CLEC16A SFXN1 WSB1 PDAP1 SMAD5 PWWP2A TSC22D1 ZC3H13 SF3B1 GGA2 RBM23 TMEM248 EIF4EBP2 SPIRE1 SF3B2 ARID3A CHD9 DST ST6GALNAC2 TCF25 SMG7 RECQL5
IWS1 MAX THOC7 PTBP3 SLC38A6 KMT5B CRYBG1 EML4 CDC123 ZNF292 CAP1 PERP LGALS3 ATAD2B NELFE RHEB PDCD6IP RBM3 GLG1 CHST15 ATXN7L3B SSH2 ST8SIA6 GDF15 CSNK2A2
ESD RPS20 GLE1 SERINC5 MPP7 ARL6IP1 EIF4G1 DHDDS PLIN4 AXIN1 TBC1D5 CEP350 POM121C BCAP29 KPNA6 IL13RA1 PARN GNPNAT1 CANX TXNL4A GOLM2 ARID5B DARS1 SEC61A1 YWHAG
DMAC2L ZNF43 ANAPC11 MGLL COBLL1 BLTP2 CENPF NAA35 CDC14A TIMP3 USP42 DNAH14 IER2 PPP1R13B NDUFB11 WDR44 PUM2 SLC11A2 SQSTM1 RAD23A OXA1L PCDH7 PIP5K1A SERINC3 HSPA5

Decreased expression (500):
BCAS3, GPC6, WWOX, USP32, IGF1R, IFI6, BRIP1, AK1, KRT18, LARGE1, PRKCE, SLC24A3, CTNND2, GATA3, TUBD1, LGALS3BP, KRT8, CUX1, NCOA3, GNGT1, PLXDC2, RORA, SULF2, HIVEP3, BMPR2,
ADAMTS19, MALRD1, NUMB, CCSER1, CALCR, PPP2R5E, MSI2, CSTPP1, PLCB1, SIPA1L3, VTI1A, TCF12, ANKRD11, PPM1G, SEC11A, PBX3, SIDT1, INPP4B, MCU, TRPM7, ABCC5, RNF216, DGKH, PKP4, DICER1,
RANBP17, ARID1B, ZSWIM6, JARID2, MED13L, SIPA1L1, FTO, BCAS1, KMT2C, NSMCE2, FBXL17, UBE2R2, LRP1B, TM9SF3, PITPNC1, ZFAND3, PTRH2, GDI2, CFDP1, MACF1, ZMYM2, CELSR1, AKAP13, NCOA2, LLGL2,
TPI1, NSD2, TAF15, SPIDR, FANCA, RMND1, STRBP, ANKRD17, RPS19, FCHSD2, NR6A1, PATJ, DDX17, MAPK6, KDM2A, TENM3, FRYL, MAP2K1, MCCC2, VAPB, HS6ST3, COA1, AGFG1, PAWR, DHRS7B,
TOM1L1, ATP5F1C, TBL1X, TOP3A, POLA1, TET3, MYO5C, ATXN1, CADM1, ARID1A, CMIP, TMEM150C, FANCM, TRIM33, FAM193B, DCDC2, SLC2A10, TASP1, SYNGAP1, C1orf21, GMDS, CYP20A1, MIS18BP1, HECW2, EFNA5,
SLC25A16, NT5C2, ACACA, ENAH, MAP7, EZR, ATE1, TRERF1, COPE, SLC25A5, C21orf58, IFI27, PICALM, SFMBT2, TRIM28, NHSL1, RCOR1, SEPTIN6, SPATS2, GAPVD1, PHF21A, SMYD3, CRKL, ZFHX3, ARID2,
CDC42BPB, CNKSR3, PCCA, CPSF2, WWP1, ARID4A, ARIH1, STX8, ADCY9, GTF2I, PRPF40A, RTN3, PRKDC, MECOM, TMPRSS4, WDR20, SNX4, TANC2, CDC42SE2, PSMD2, PRKCA, RAB22A, ERGIC1, PRKRIP1, GPD1L,
UBE3A, FAM120B, HAT1, UGDH, ZNF367, EVL, ARHGAP10, UBE2E2, MARK3, CKAP5, CNOT4, PHC3, FRS2, DCAF10, MAP4K3, SACK1B, GPHN, NPAS3, NCOA1, MB21D2, KATNIP, FHIT, GPATCH8, SLC38A12, ATXN10,
BAZ1A, RASGEF1B, PIGL, GRB2, GPSM2, DOCK1, BRF1, PSEN1, PKM, NR3C1, SCAF11, SLC9A7, ABR, TANGO6, FER, ZNF644, NOL4L, RTN4RL1, SCARB1, MRFAP1, NEDD4, TMEM164, ELOVL6, PLXNA4, WWC1,
PARP14, RFX7, CAPZA1, NRCAM, TOB2, TOP6BL, EXD3, PDZRN3, ADCY1, ADAM10, SFXN2, H2AJ, LRIG1, ARSG, TAMM41, WARS1, SIL1, LCLAT1, CNOT6, ESR1, MBD4, PIK3R1, MARCHF5, NBEA, ZNF207,
ABL2, INVS, RAD51B, SRPK1, RAB1A, ATP2B1, PDE6D, SLF2, ZFP36L1, PRKD3, NR2F2, CCT3, TBL1XR1, DPH6, STAT1, XBP1, TRAPPC9, PPIL2, NUDT3, KDM2B, CYB5B, ZNF714, CAPN7, STX6, KMT2E,
ACLY, STAT5B, SEC31A, VSIG10, BZW2, PRKCI, PAFAH1B1, PACS2, STK38, GPBP1, KPNB1, G2E3, RFWD3, KIF4A, UNK, GATAD2A, HELZ2, LRPPRC, BLTP1, MAP3K5, PHF14, MRS2, EEF1D, FAM168A, GALNT6,
CRTC3, LIN52, EDRF1, CDCA8, SMAD3, ZNFX1, ANK3, EMC3, HERC6, ZNF638, MUC16, TBCK, CBX3, EPHA4, PSMB5, WHRN, DIP2A, NUDC, C2orf68, CCDC12, MACO1, NCOR1, HIBADH, ZHX3, RNF213,
DIP2C, DNAJC7, UBE2K, SLC35D2, MCC, DCUN1D4, FARS2, KMT2A, TAF1B, PDIA6, SYT12, HIP1, LDLRAD3, NUBPL, CLASP1, HLCS, TMEM65, ZNF407, MED13, RBM4, CDKAL1, MAP4, GREB1, MTHFD1, KCMF1,
DNM2, MNAT1, FLII, SLC7A1, DNAJC1, LHPP, MFSD12, PCSK6, DHX36, ZNF83, BAG3, NBPF12, UPF2, PCLO, SNED1, ADGRV1, LEO1, SH3KBP1, ELMOD3, RB1CC1, SHISA9, TPD52L2, ANKRD52, ARHGEF9, DDHD1,
EPB41, RPTOR, POMT1, LYPD6, CENPP, MMS19, PTPRA, YTHDC1, RC3H1, BTBD9, ACBD6, MAP3K3, RHBDD2, COXFA4, NCAPD2, KDM6A, RAB3GAP2, DHX8, FCF1, NPLOC4, EIF5AL1, UBXN7, CBL, CGGBP1, ARHGAP32,
FGF12, CDK12, PPME1, PGCKA1, C1orf159, SEC24A, HDAC8, DENND4C, ARHGEF10L, WNK1, TES, PARD3B, FBXW4, BACE1, SLC25A2, ELAPOR1, LATS1, COPS3, SUPT3H, TRPC1, GNAI3, ITPR2, ASCC2, MYCBP2, EEF2K,
ERO1A, CLNS1A, DPY19L4, TBCD, CNOT2, POLD3, ABL1, PSD3, KIAA1958, XPOT, MAN2A1, KLHL20, MIDEAS, MARCHF1, TSEN2, PALS1, PRSS23, IFITM3, ATXN7L1, PRPF40B, EIF2AK2, KCND3, BCAR3, WIPI1, HEXB,
BIRC6, SLC20A2, PUM3, LMAN2, VDAC1, SORT1, GFPT1, PHF12, MED27, AFTPH, ZC3H18, TSC22D2, USP45, MIB1, FAM149B1, RSBN1L, RAPGEF1, GIGYF2, RBM39, TEX14, PDSS2, CDK4, EFCAB14, RAPGEF2, RUNDC1,
MAML3, MAP3K9, VAV2, PPRC1, ARHGAP17, WIPF1, HERC2, PRKAG1, PML, ABCC1, PRC1, TLE1, HOOK3, RPN1, SLC7A6, PTK2, LRRFIP1, SYNJ2, XPR1, MAU2, SUFU, XRCC3, PARD3, PDS5B, DNAJC2
